Organism: Homo sapiens
Source: Harmonizome dataset LINCS L1000 CMAP Chemical Perturbation Consensus Signatures
Set type: small molecule perturbation
Association: gene-small molecule associations by differential expression of gene following small molecule perturbation
Measurement: gene expression by L1000 assay

Increased expression (57):
ETV1, CCP110, MS4A5, OPRK1, RASA2, SYCP1, MARK1, MYOC, KRT34, SLCO4A1, ZNF552, FMO2, EFCAB6, BBX, ANXA10, EPPIN, MN1, AOX1, AURKC, RAB22A, GSTA3, ADSS2, VIPR1, PNKP, TSPAN8,
IL2RG, NCKAP1, SLC26A2, FXYD3, DNASE2B, PLEKHO1, FOXE3, ELK1, DNAI2, CETN1, ARHGEF26, HYDIN, BTG4, RRAS, ADRB3, MARCO, WFS1, SMAD9, PBRM1, SERPINA4, BRD7P3, CENPBD2P, PDE3B, TSEN34, CYP2C9,
PLEK2, CORO7, DLEC1, HOXC11, SUMO1, NUCB2, SMURF2

Decreased expression (57):
- TIMELESS (timeless circadian regulator)
- TGFB3 (transforming growth factor beta 3)
- NVL (nuclear VCP like)
- RPH3AL (rabphilin 3A like (without C2 domains))
- SYNGR3 (synaptogyrin 3)
- NFE2 (nuclear factor, erythroid 2)
- PTGES3 (prostaglandin E synthase 3)
- ATP5F1B (ATP synthase F1 subunit beta)
- APLNR (apelin receptor)
- SLC2A6 (solute carrier family 2 member 6)
- PTDSS1 (phosphatidylserine synthase 1)
- ZNF7 (zinc finger protein 7)
- NUSAP1 (nucleolar and spindle associated protein 1)
- PUF60 (poly(U) binding splicing factor 60)
- OSGIN2 (oxidative stress induced growth inhibitor family member 2)
- CRK (CRK proto-oncogene, adaptor protein)
- CIAPIN1 (cytokine induced apoptosis inhibitor 1)
- HIP1 (huntingtin interacting protein 1)
- MOG (myelin oligodendrocyte glycoprotein)
- C8orf33 (chromosome 8 open reading frame 33)
- CNPY2 (canopy FGF signaling regulator 2)
- NRDE2 (NRDE-2, necessary for RNA interference, domain containing)
- ZNF44 (zinc finger protein 44)
- UXS1 (UDP-glucuronate decarboxylase 1)
- PDCD2 (programmed cell death 2)
- RHBG (Rh family B glycoprotein)
- RAPGEF2 (Rap guanine nucleotide exchange factor 2)
- TRAPPC10 (trafficking protein particle complex subunit 10)
- RHOF (ras homolog family member F, filopodia associated)
- SIGLEC8 (sialic acid binding Ig like lectin 8)
- KATNBL1 (katanin regulatory subunit B1 like 1)
- ERMP1 (endoplasmic reticulum metallopeptidase 1)
- SLC25A23 (solute carrier family 25 member 23)
- INTS8 (integrator complex subunit 8)
- NAALADL1 (N-acetylated alpha-linked acidic dipeptidase like 1)
- MXRA8 (matrix remodeling associated 8)
- MOBP (myelin associated oligodendrocyte basic protein)
- MAP4K1 (mitogen-activated protein kinase kinase kinase kinase 1)
- CALB1 (calbindin 1)
- AMH (anti-Mullerian hormone)
- EBNA1BP2 (EBNA1 binding protein 2)
- C10orf88 (chromosome 10 open reading frame 88)
- AOPEP (aminopeptidase O (putative))
- HNRNPA1 (heterogeneous nuclear ribonucleoprotein A1)
- TFCP2L1 (transcription factor CP2 like 1)
- TYMS (thymidylate synthetase)
- ABCG2 (ATP binding cassette subfamily G member 2 (JR blood group))
- UGT2B17 (UDP glucuronosyltransferase family 2 member B17)
- CXCL5 (C-X-C motif chemokine ligand 5)
- KLF1 (KLF transcription factor 1)
- ARL2BP (ARF like GTPase 2 binding protein)
- DCTN2 (dynactin subunit 2)
- PSMD9 (proteasome 26S subunit, non-ATPase 9)
- ZDHHC14 (zDHHC palmitoyltransferase 14)
- CADPS (calcium dependent secretion activator)
- CALU (calumenin)
- AUP1 (AUP1 lipid droplet regulating VLDL assembly factor)

Gene set: BRD-K81690566
